# CPC006 MDST8 6H-curcumin-48.0

Organism: Homo sapiens
Source: Enrichr library LINCS L1000 Chem Pert
Set type: genes differentially expressed after treatment with a drug or compound
Resource: https://clue.io/

Up-regulated or higher (70):
- ADH5 (alcohol dehydrogenase 5 (class III), chi polypeptide)
- CCND2 (cyclin D2)
- CD80 (CD80 molecule)
- CDC45 (cell division cycle 45)
- CORO1A (coronin 1A)
- CTBP2 (C-terminal binding protein 2)
- DICER1 (dicer 1, ribonuclease III)
- DKFZP434A062 (uncharacterized LOC26102)
- DNAJB4 (DnaJ heat shock protein family (Hsp40) member B4)
- DPT (dermatopontin)
- DTNA (dystrobrevin alpha)
- ERAL1 (Era like 12S mitochondrial rRNA chaperone 1)
- ERBIN (erbb2 interacting protein)
- FERMT2 (FERM domain containing kindlin 2)
- H2BC8 (H2B clustered histone 8)
- HADH (hydroxyacyl-CoA dehydrogenase)
- HAVCR1 (hepatitis A virus cellular receptor 1)
- HSP90B1 (heat shock protein 90 beta family member 1)
- HSPA1L (heat shock protein family A (Hsp70) member 1 like)
- HSPH1 (heat shock protein family H (Hsp110) member 1)
- HUNK (hormonally up-regulated Neu-associated kinase)
- IBTK (inhibitor of Bruton tyrosine kinase)
- IGHM (immunoglobulin heavy constant mu)
- IL17RC (interleukin 17 receptor C)
- IL21R (interleukin 21 receptor)
- ITGB3 (integrin subunit beta 3)
- ITGB5 (integrin subunit beta 5)
- KATNA1 (katanin catalytic subunit A1)
- KDM4C (lysine demethylase 4C)
- KLRK1 (killer cell lectin like receptor K1)
- LMX1B (LIM homeobox transcription factor 1 beta)
- MAP2K2 (mitogen-activated protein kinase kinase 2)
- MEAK7 (MTOR associated protein MEAK7)
- MEIS3P1 (Meis homeobox 3 pseudogene 1)
- MELK (maternal embryonic leucine zipper kinase)
- MT1G (metallothionein 1G)
- MTMR7 (myotubularin related protein 7)
- NBR1 (NBR1 autophagy cargo receptor)
- NCR3 (natural cytotoxicity triggering receptor 3)
- NR4A2 (nuclear receptor subfamily 4 group A member 2)
- NRIP2 (nuclear receptor interacting protein 2)
- NRIP3 (nuclear receptor interacting protein 3)
- ODR4 (odr-4 GPCR localization factor homolog)
- P4HA2 (prolyl 4-hydroxylase subunit alpha 2)
- PAX4 (paired box 4)
- PHGDH (phosphoglycerate dehydrogenase)
- PKLR (pyruvate kinase L/R)
- PLCE1 (phospholipase C epsilon 1)
- PLXNB2 (plexin B2)
- PPAN (peter pan homolog)
- PPP1R7 (protein phosphatase 1 regulatory subunit 7)
- PPP2R5A (protein phosphatase 2 regulatory subunit B'alpha)
- PRDM2 (PR/SET domain 2)
- PTK2B (protein tyrosine kinase 2 beta)
- PTMA (prothymosin alpha)
- RAD50 (RAD50 double strand break repair protein)
- RBFOX1 (RNA binding fox-1 homolog 1)
- S100A13 (S100 calcium binding protein A13)
- SLC66A2 (solute carrier family 66 member 2)
- SNX3 (sorting nexin 3)
- TADA3 (transcriptional adaptor 3)
- TBC1D1 (TBC1 domain family member 1)
- TBX10 (T-box transcription factor 10)
- TCP10L3 (t-complex 10 like 3 (pseudogene))
- TEDC2 (tubulin epsilon and delta complex 2)
- TGFB2 (transforming growth factor beta 2)
- TGM2 (transglutaminase 2)
- VAMP3 (vesicle associated membrane protein 3)
- ZNF10 (zinc finger protein 10)
- ZNF512B (zinc finger protein 512B)

Down-regulated or lower (127):
CHIC2, CHM, CCDC40, CD63, NALF2, PRKAR1B, PIK3R3, H4C4, ELF5, RNH1, ABCA5, CREBZF, SORBS3, AMDHD2, CHRNA5, GNPAT, BLMH, OXA1L, PLAAT1, FOXO4, LSM14A, BUB1, EPHX2, CHI3L1, CASP3,
ARHGAP35, CPA2, CCN2, SGCB, FOXG1, DYNLL1, ZNF232, IGF1R, JMJD6, AAK1, PLSCR3, GP2, TMCO1, COL9A2, CD3G, ATXN7L1, IFNA2, AP1S2, ASGR2, CTSD, CRYZL1, PUM2, STAT3, BMP3, SH3BP5,
COIL, GPD2, IL4R, DHRS2, ABCC8, NOSIP, SOS2, ANKRA2, AP3S2, GGA2, AGBL2, CSH1, SPAG7, FCRL2, ADAM28, ARID3B, ASMT, NRF1, STK25, CIITA, B4GALT7, TANC2, RFX5, CBX8, BMP7,
APBB2, ALMS1, ABCA6, KIF14, CLINT1, EPO, ATP6V1C1, SNHG20, ANKRD10, RALA, LINC00574, P4HTM, HDC, RUVBL1, ATP6V1D, TXNL4B, HOXD10, GNPDA1, FKBP4, CDHR1, CAPNS1, BRCA2, LPGAT1, DECR1, RNF19A,
XPNPEP2, AUH, ATP6V1F, EDNRB, ARID4B, DSG2, DNAJC4, NPRL3, CREBBP, HSD17B12, RPP38, PSMD2, DNAH17, CUL9, PAX8, DUSP1, HBB, SQOR, ALOX5AP, ARPC2, CD4, GHRHR, CCDC33, ARHGAP33, KLHL35,
C1GALT1, AADAC
